# Trifluridine_NCI-H460

Organism: Homo sapiens
Source: Harmonizome dataset Tahoe Therapeutics Tahoe 100M Perturbation Atlas
Set type: drug perturbation
Association: gene-drug perturbation associations by differential expression of gene following drug perturbation
Measurement: gene expression by RNA-seq

Trifluridine perturbation in NCI-H460 cell line (Tahoe Therapeutics)

Increased expression (100):
HSP90AA1, RPS12, FTL, FTH1, RPS3, MT2A, CALM1, RPS8, BZW1, COL8A1, RPL26, RPS2, RPLP0, SPTBN1, RPS17, VIM, HSPD1, RACK1, HSP90AB1, MKI67, PM20D1, RPL37A, RPLP1, RPS27, RPL9,
RPS6, RAB3B, LDHA, RPL31, TPT1, CDH11, RPS7, RPL17-C18orf32, RPL12, SH3KBP1, TOP2A, RPL36, KYNU, DGKD, RGS2, CENPF, RPL13A, ANTXR1, RPL35, TPI1, RPL7, RPLP2, SLF1, TMX4, SMC4,
RPL37, DYNC1H1, B2M, PDE4D, RPL19, DISP1, ESYT2, PRKN, PYGL, RPL27, CDK6, CXCL8, RPS4X, TIMP1, ANXA2, SERPINE2, SRRM2, ALCAM, RPL36A, SNCA, YBX3, RPL11, P3H2, PDIA3, RPL18,
SPOCK1, TUBB4B, TPR, SYNE2, ENO1, CYP1B1, NCOA7, SLC25A5, NAP1L1, GNAS, RPL21, ITGA6, PA2G4, ISG15, BNIP3, ASPM, YWHAZ, TPM3, MAP7, KRT19, CLU, CTNNAL1, PDE7B, WWTR1, MDM2

Decreased expression (100):
- GAPDH (glyceraldehyde-3-phosphate dehydrogenase)
- UBC (ubiquitin C)
- CD55 (CD55 molecule (Cromer blood group))
- TM4SF1 (transmembrane 4 L six family member 1)
- FN1 (fibronectin 1)
- HSPA5 (heat shock protein family A (Hsp70) member 5)
- MCL1 (MCL1 apoptosis regulator, BCL2 family member)
- RBMS3 (RNA binding motif single stranded interacting protein 3)
- PDE3A (phosphodiesterase 3A)
- GDA (guanine deaminase)
- LIMCH1 (LIM and calponin homology domains 1)
- ACTG1 (actin gamma 1)
- AGAP1 (ArfGAP with GTPase domain, ankyrin repeat and PH domain 1)
- HSP90B1 (heat shock protein 90 beta family member 1)
- CDH13 (cadherin 13)
- AHNAK (AHNAK nucleoprotein)
- RPL35A (ribosomal protein L35a)
- EIF4A1 (eukaryotic translation initiation factor 4A1)
- SMYD3 (SET and MYND domain containing 3)
- PABPC1 (poly(A) binding protein cytoplasmic 1)
- DOCK4 (dedicator of cytokinesis 4)
- CANX (calnexin)
- S100A10 (S100 calcium binding protein A10)
- IGFBP3 (insulin like growth factor binding protein 3)
- ADAMTS6 (ADAM metallopeptidase with thrombospondin type 1 motif 6)
- SLC7A2 (solute carrier family 7 member 2)
- PCBP3 (poly(rC) binding protein 3)
- TBXT (T-box transcription factor T)
- ATP2B1 (ATPase plasma membrane Ca2+ transporting 1)
- SCD (stearoyl-CoA desaturase)
- SRGAP1 (SLIT-ROBO Rho GTPase activating protein 1)
- PLCB1 (phospholipase C beta 1)
- SLC38A2 (solute carrier family 38 member 2)
- WARS1 (tryptophanyl-tRNA synthetase 1)
- NALF1 (NALCN channel auxiliary factor 1)
- RBM39 (RNA binding motif protein 39)
- FNDC3B (fibronectin type III domain containing 3B)
- USP34 (ubiquitin specific peptidase 34)
- PCBP2 (poly(rC) binding protein 2)
- P4HB (prolyl 4-hydroxylase subunit beta)
- RPS27A (ribosomal protein S27a)
- ASH1L (ASH1 like histone lysine methyltransferase)
- SLC2A3 (solute carrier family 2 member 3)
- ASPH (aspartate beta-hydroxylase)
- OGA (O-GlcNAcase)
- HERC4 (HECT and RLD domain containing E3 ubiquitin protein ligase 4)
- RPS23 (ribosomal protein S23)
- AKAP13 (A-kinase anchoring protein 13)
- ADGRD1 (adhesion G protein-coupled receptor D1)
- AUTS2 (activator of transcription and developmental regulator AUTS2)
- CTSL (cathepsin L)
- CALU (calumenin)
- STC1 (stanniocalcin 1)
- PDIA4 (protein disulfide isomerase family A member 4)
- CTNND2 (catenin delta 2)
- SEMA3A (semaphorin 3A)
- CTNNA1 (catenin alpha 1)
- PDIA6 (protein disulfide isomerase family A member 6)
- CD44 (CD44 molecule (IN blood group))
- CNOT2 (CCR4-NOT transcription complex subunit 2)
- MAP3K20 (mitogen-activated protein kinase kinase kinase 20)
- GRB10 (growth factor receptor bound protein 10)
- NCKAP5 (NCK associated protein 5)
- ATP5F1B (ATP synthase F1 subunit beta)
- SLC7A11 (solute carrier family 7 member 11)
- EXT1 (exostosin glycosyltransferase 1)
- FLNB (filamin B)
- SHANK2 (SH3 and multiple ankyrin repeat domains 2)
- SRPK2 (SRSF protein kinase 2)
- CDK12 (cyclin dependent kinase 12)
- COL5A2 (collagen type V alpha 2 chain)
- PPIB (peptidylprolyl isomerase B)
- RPL34 (ribosomal protein L34)
- SEC31A (SEC31 homolog A, COPII component)
- GBE1 (1,4-alpha-glucan branching enzyme 1)
- GSK3B (glycogen synthase kinase 3 beta)
- TMSB4X (thymosin beta 4 X-linked)
- NAMPT (nicotinamide phosphoribosyltransferase)
- RASSF8 (Ras association domain family member 8)
- N4BP2L2 (NEDD4 binding protein 2 like 2)
- EIF4A2 (eukaryotic translation initiation factor 4A2)
- ZC3H11A (zinc finger CCCH-type containing 11A)
- VCL (vinculin)
- HLA-B (major histocompatibility complex, class I, B)
- NHS (NHS actin remodeling regulator)
- TFPI2 (tissue factor pathway inhibitor 2)
- TBC1D8 (TBC1 domain family member 8)
- MGST1 (microsomal glutathione S-transferase 1)
- SPAG9 (sperm associated antigen 9)
- RPS15 (ribosomal protein S15)
- COPA (coat protein complex I subunit alpha)
- RICTOR (RPTOR independent companion of MTOR complex 2)
- TFPI (tissue factor pathway inhibitor)
- MKLN1 (muskelin 1)
- CSGALNACT1 (chondroitin sulfate N-acetylgalactosaminyltransferase 1)
- RPS11 (ribosomal protein S11)
- ZNF638 (zinc finger protein 638)
- TENM3 (teneurin transmembrane protein 3)
- SDK1 (sidekick cell adhesion molecule 1)
- RBMX (RNA binding motif protein X-linked)
